Gene list: CPC010 HT29 6H-cladribine-10.0
Species: Homo sapiens
Database: Enrichr library LINCS L1000 Chem Pert
Set type: genes differentially expressed after treatment with a drug or compound
Resource: https://clue.io/

Up-regulated or higher (32):
INPP1 CDC40 UFM1 APOE ANXA11 KHDC4 FAM131B HBB ABCA1 ACTG1 HAX1 KLHL11 LAMA3 CCPG1 NALF2 PIN1 COASY BDH2 HLF ADRB2 HLTF JUN C2 ANO10 DUSP4
CASP2 ATP2B2 ZNF83 CDC16 AKR1B1 RAI14 CASKIN2

Down-regulated or lower (41):
DENR, CDKL5, ARMC8, DAXX, FGF18, EGFR, ODAD2, GPR25, MYL9, EIF4G1, PRUNE1, CD84, ATP5MJ, TFDP1, ITIH3, NPR1, COL4A6, COL5A1, OXCT1, SPICE1, NMT1, ASB1, GPRASP3, CEP104, COL4A3,
ITGB5, AJAP1, CA14, CIC, OTOF, ANKRD27, COMT, RPN1, ARHGEF10, ELF5, GPATCH3, BTN3A1, ARHGDIB, STEAP1B, CHIC2, HROB
